Gene list: Kras-Induced Acinar-To-Ductal Metaplasia Epitheliamesenchymal GSE126302 1
Species: Mus musculus
Database: Enrichr library RNAseq Automatic GEO Signatures Mouse
Study: GSE126302
Set type: genes differentially expressed between conditions of a GEO RNA-seq study

Up-regulated or higher (250):
1700025G04Rik, Abca1, Ablim1, Ackr3, Adam12, Adamts4, Adgrf5, Adss1, Ahnak2, AI467606, Ak4, Amotl1, Amotl2, Angptl2, Ank2, Ankrd1, Anks6, Antxr1, Anxa6, Apcdd1, Apobr, Apol9b, Arap3, Arid5a, Arl4c,
Atp8b2, B4galt1, Bbln, Bcl2l11, Bcl6, Bhlhe41, Bmp2, Bmp4, Bscl2, C1qtnf1, C1qtnf12, Cald1, Capn2, Cavin3, Ccn1, Ccn5, Cd276, Cdh2, Cdk18, Cdk2ap2, Cers6, Cfap20dc, Cited2, Col16a1, Col5a1,
Col7a1, Col8a1, Coro1b, Csf1, Ctsb, Ctxnd1, Cyp26b1, Dab2, Ddah1, Degs1, Dennd2b, Dlc1, Dll1, Dpysl3, Egfr, Egln3, Ehd1, Eif4g3, Endod1, Epb41l1, Ephb3, Ephb6, Epn2, Erfe, Ern1,
Ets2, Ext1, Fes, Fgd3, Fgfr1, Fibp, Fkbp10, Flot1, Fn1, Fosl1, Fosl2, Fth1, Fyn, Fzd2, Fzd6, Fzd7, Gab1, Gadd45a, Galc, Gdnf, Gli3, Gm45140, Gpc1, Gpr153, Gpr176,
Gpx1, Grem1, Gsn, Gstt2, Havcr2, Heg1, Hexa, Hmox1, Htra1, Ifitm2, Ifnar1, Igf2bp1, Il10rb, Il6ra, Irag2, Irx3, Isx, Itgb4, Itpr2, Jam2, Kansl3, Kcnf1, Khdrbs3, Kremen1, Lamb1,
Lamb3, Lhfpl2, Lifr, Loxl2, Loxl3, Loxl4, Lrig1, Lrrc8a, Ltbp1, Ly6c1, Mageh1, Magohb, Map3k20, Mapkapk2, Mcpt8, Medag, Metrnl, Mfhas1, Mgat4b, Mras, Mrtfa, Mtcl2, Mxra8, Myo5c, Nav2,
Nedd9, Neo1, Niban1, Nrp2, Ntn1, Nupr1, Nyap1, Ogfrl1, Osbpl3, Oxr1, Pacs2, Palld, Parp8, Pcdh17, Pcolce, Pdgfrb, Peli2, Pfkfb3, Pitpnm1, Plcb3, Ppic, Ppp3ca, Prdx6, Prickle1, Prkar1b,
Prnp, Prss23, Pthlh, Ptpn5, Pxdn, Pxylp1, Pycr2, Pyroxd2, Rab11fip5, Rab38, Rab43, Ralgds, Ralgps2, Rapgef3, Rasa3, Rbp1, Rcn2, Rdh10, Rhob, Rnf144b, Rps6ka4, Sccpdh, Scly, Scn8a, Sdr39u1,
Sema3a, Sema4f, Sgk1, Sh3bp4, Sh3pxd2a, Sipa1, Slc24a3, Slc43a2, Slc9a2, Smo, Sorcs2, Sparc, Sphk1, Spn, Sqstm1, Sspn, Stard13, Steap4, Susd6, Swap70, Syn1, Syt7, Tacc1, Tanc1, Tent5b,
Thbs1, Timp3, Tmem176b, Tnfrsf1b, Tns2, Tpbg, Tpst2, Traf3ip2, Traf5, Tram2, Trib2, Twist2, Ubqln2, Uchl1, Unc93b1, Vat1, Vegfc, Wipi1, Zc3h12a, Zcchc24, Zeb2, Zfp503, Zfp518b, Zfp703, Zfta

Down-regulated or lower (250):
Depp1 Nr1i2 Nup210 Ms4a8a Ugt2b35 Acy3 B4galt6 Smad4 Tpd52 Cracdl Paqr8 Selenbp1 Sema6a Cxxc1 Fam20c Thsd4 Retsat Isoc1 Ripply3 Ahcyl2 Elapor1 Afg3l2 Tm4sf20 Gal3st1 Anxa13
Mbd2 Cyb5a Cystm1 Lrp11 Gnai1 Palm3 Sox11 Igsf23 Fam149a Apoc2 Cela1 Iws1 Rdh11 Aqp1 Nbeal2 Hs3st1 Tspan8 Nkain4 Proser2 Vil1 Zfp334 Garem1 Hnf1a Clic6 Slc1a3
Eif2s3y Gpd1 Slc26a9 Gramd2b Fads2 Itga1 Tcf23 Nlrc4 Rgl1 Ereg Nol4l Ern2 Gata4 Slc27a6 Tmem125 Nrn1 Idi1 Sprr1a Msmo1 Insig1 Sgms2 Ralgapa2 Grb7 Neurl1b Sema3e
Tm4sf4 Akr1c19 Rnf130 Tdrkh Mapre2 Smpd3 Ddx3y Adap1 Atp9b Fech Fdft1 Srp19 Dennd2c Slc20a1 Aldoc Lgals4 Bicdl1 Arhgef16 Fads1 Spire1 Lrrk2 Dennd2d Ivl Dhx32 Atp7b
Slc72a1 Hoxa13 Slc4a9 Klhl13 Nrg2 Kdm3b Sh3d19 Slc26a2 Sec14l2 Ush1c Lgals9 Smad2 Pmvk Hsd17b14 Card14 Pdp2 Dcbld1 Padi2 Nsdhl Tm6sf2 Wfdc2 Dhcr7 Pllp Elovl6 Golph3l
Agrn Rbpms Fdps Bmyc Paqr5 Clu Clrn3 Golm1 Pcdh11x Myo15b Tspan15 Pdlim5 Rasef Ddc Csrp2 Myo6 Gata5 Cidec Rprd1a C2cd4c Mnd1 Id2 Ica1 Slc25a44 Cpn1
Hr Osbpl1a Acat2 Me2 Grpel2 Unc13b Arl14 Zfp516 Ppp1r1b Gstm2 Anks1b Cyp4f14 Heph Krt20 Mvd Myo5b Fgf1 Pfdn1 Kalrn Cdhr2 Vsig1 Spaca7 Gcnt3 Zfpm1 Ugdh
Pcdh10 Ss18 Cyp51 Zic3 Nid2 Cdc23 Abcb1a Muc1 Pcyt2 Epha7 Pls1 Rassf4 Upk1b P2ry1 Gimd1 Prxl2b Hmgcr Mpzl2 Pparg Stk39 Hmgcs1 Gjb1 Spats2l Pklr Cyp2c65
Pear1 Elp2 Cdhr5 Klf5 Ctnna1 Gca Spry4 Gphr Slc35d1 Sdcbp2 Lrrc66 Depdc7 Lrfn3 Lss Commd10 R3hdml Camsap3 Lpin1 Anxa4 Dok7 Gsta4 Nudt19 Kdm5d Stard4 Smim3
Ugt2b34 Suclg2 Brd8 Pogk Slc37a1 Lpl Nova2 Cyb5b Sult1c2 C77370 Ces2g Ces2c Cldn7 Myo7b Scara3 D630003M21Rik Dnajc22 Tinag Igsf5 Anks4b Ptprr Myrf Ptp4a3 Lgals2 Acsm3
